Organism: Homo sapiens
Source: Harmonizome dataset CM4AI KOLF21J CRISPRi Gene Perturbation Atlas
Set type: gene perturbation
Association: gene-gene perturbation associations by differential expression of gene A following perturbation of gene B
Measurement: gene expression by RNA-seq

Increased expression (275):
NPPA, IL36R, GFRA3, MUC16, THSD1, LPO, PKD2L1, MSC, PDCD1LG2, LRRC38, SHC4, MAGEB17, CCL27, LCT, CFAP99, AKAP14, MS4A4A, KCNJ15, C10orf67, DLX2, ADCY4, ENPP6, NPY2R, CYP26A1, SERPINB8,
ABCA4, FOXJ1, AKR7A3, IL18R1, SCG2, CRYGB, ANKRD22, SPINK4, DIO1, KCNE4, NR1H4, CHADL, NTRK2, LOX, PRDM12, TAS2R13, NDRG1, COX4I2, RAX, RASL10A, LRRD1, COL19A1, PNOC, AADACL4, TKTL1,
DAPP1, DMRTC1B, PTGER2, B3GALT2, XCL1, BIRC3, XCL2, PEAR1, MYBPC3, PPBP, TNFRSF6B, PDIA2, PON1, OR8A1, ZNF467, CASP4, C1orf146, PCDHGB3, GABRA6, OR9H1, PLG, GBP4, VN1R1, TCERG1L, SPRR2F,
TBC1D3L, PROX2, SMPX, WDR64, ASB5, GC, HBG1, PHF24, DEPP1, OR56B2, TEKTL1, CIMIP4, STRIT1, NOTCH2NLB, RHEX, H3C14, LHFPL7, GSTT4, CFAP157, TBXT, XKR3, MYL10, ZSWIM2, OR7C1, FNTB,
PANX3, CLDN9, PCDHA8, IL36G, RS1, ISM2, LBHD1, ARHGDIB, TMEM276-ZFTRAF1, ULBP1, PDE1B, SPATA22, UGT2B4, GATA3, GATA2, KL, CSAG1, HNF1A, LTB, PCDHGC4, CLEC17A, GLP2R, SLC22A16, CPA4, FUT5,
CMPK2, PLGLB2, TBX1, MC5R, CER1, DMTN, CIDEA, GH2, DMRTA2, CA5A, DLX3, PF4V1, TGM6, SYTL4, TF, SPEF1, CHIT1, KISS1, MS4A1, MFHAS1, CYP2A6, HOXD1, DUOX2, NUPR1, PCDHGA4,
WFDC6, CPA2, GLOD5, GRK1, CPO, CLEC7A, NGB, SMKR1, ZNF541, VWA3B, TNN, MCCD1, OR5B3, MEIG1, DBH, CLMP, AREG, POF1B, BTBD19, LRRN4, PCDHGA12, CLEC18B, SMPD3, OR52N5, MZB1,
KLLN, DMRTB1, PRDM8, SERTM1, HMX1, DCST1, CLEC2A, IGIP, CDH22, IL17D, NLRP3, MAP4K2, LHX2, NEUROD4, RP1, GPD1, SPINT4, TCF20, F10, H2BC17, OVCH2, GPR183, DERA, PANX2, CCNP,
FARP2, RNF182, ADAT2, DHX33, DSEL, CLC, PKLR, SYNGR3, MIER2, P3H2, POLR1H, DNPH1, CATSPERG, BHLHE40, FADS6, ZNF750, NPM3, JOSD1, PKHD1, CYP4V2, HMG20A, DCTN2, TPD52, MDM2, PAG1,
SSH1, U2AF1L4, NUP62CL, FAF1, ORC5, MEAK7, TRIM38, MTG1, ELK3, PLP2, ZNF141, NALF2, MADD, OFD1, SORL1, NLRX1, TAF5L, FECH, MRPL52, PSME1, MRPL4, MRPS11, RBM46, DNAJC19, TUBB2A,
PCIF1, HGH1, PIK3R5, RNASEL, QPCT, ATP5MF, LRRTM2, IL1R1, NTNG1, SPINK1, LRRC19, CTF1, CDK11A, TBX19, ANGPT1, SLC22A2, SERTAD2, HACL2, ARMC2, FN3KRP, TUBA1B, DSTN, HMBOX1, RASIP1, PNMA1

Decreased expression (123):
- SOX21 (SRY-box transcription factor 21)
- NOTO (notochord homeobox)
- PRSS22 (serine protease 22)
- TNC (tenascin C)
- BRDT (bromodomain testis associated)
- SMIM10L2B (small integral membrane protein 10 like 2B)
- MYO1A (myosin IA)
- RASSF10 (Ras association domain family member 10)
- CDNF (cerebral dopamine neurotrophic factor)
- TRIM17 (tripartite motif containing 17)
- FCRL5 (Fc receptor like 5)
- DRP2 (dystrophin related protein 2)
- ITIH6 (inter-alpha-trypsin inhibitor heavy chain family member 6)
- CLCN1 (chloride voltage-gated channel 1)
- CLCNKB (chloride voltage-gated channel Kb)
- CHL1 (cell adhesion molecule L1 like)
- KCNE2 (potassium voltage-gated channel subfamily E regulatory subunit 2)
- ANKRD33 (ankyrin repeat domain 33)
- SERPIND1 (serpin family D member 1)
- PTGER3 (prostaglandin E receptor 3)
- NIPAL4 (NIPA like domain containing 4)
- DRICH1 (aspartate rich 1)
- CXCL13 (C-X-C motif chemokine ligand 13)
- ACE2 (angiotensin converting enzyme 2)
- GTSF1 (gametocyte specific factor 1)
- MRPL34 (mitochondrial ribosomal protein L34)
- SLC9A2 (solute carrier family 9 member A2)
- APOBEC4 (apolipoprotein B mRNA editing enzyme catalytic polypeptide like 4)
- ABCB1 (ATP binding cassette subfamily B member 1)
- SIAH3 (siah E3 ubiquitin protein ligase family member 3)
- MYF6 (myogenic factor 6)
- LURAP1L (leucine rich adaptor protein 1 like)
- C2CD4B (C2 calcium dependent domain containing 4B)
- RRH (retinal pigment epithelium-derived rhodopsin homolog)
- FOLR1 (folate receptor alpha)
- COL17A1 (collagen type XVII alpha 1 chain)
- P2RX2 (purinergic receptor P2X 2)
- HTR2B (5-hydroxytryptamine receptor 2B)
- TEKT3 (tektin 3)
- PTGDS (prostaglandin D2 synthase)
- VCL (vinculin)
- CHST4 (carbohydrate sulfotransferase 4)
- SFMBT2 (Scm like with four mbt domains 2)
- MADCAM1 (mucosal vascular addressin cell adhesion molecule 1)
- SGSM2 (small G protein signaling modulator 2)
- EIF2AK3 (eukaryotic translation initiation factor 2 alpha kinase 3)
- TACC1 (transforming acidic coiled-coil containing protein 1)
- SOX7 (SRY-box transcription factor 7)
- ATP6V0C (ATPase H+ transporting V0 subunit c)
- COA1 (cytochrome c oxidase assembly factor 1)
- SPPL3 (signal peptide peptidase like 3)
- PRKRIP1 (PRKR interacting protein 1)
- ACP4 (acid phosphatase 4)
- MRPS21 (mitochondrial ribosomal protein S21)
- MEP1B (meprin A subunit beta)
- HTRA1 (HtrA serine peptidase 1)
- CD9 (CD9 molecule)
- ZNF92 (zinc finger protein 92)
- INSYN2B (inhibitory synaptic factor family member 2B)
- STAU2 (staufen double-stranded RNA binding protein 2)
- KIF21B (kinesin family member 21B)
- LYPD6 (LY6/PLAUR domain containing 6)
- ARHGEF11 (Rho guanine nucleotide exchange factor 11)
- FUCA1 (alpha-L-fucosidase 1)
- BCL2L12 (BCL2 like 12)
- ZNF626 (zinc finger protein 626)
- CTDNEP1 (CTD nuclear envelope phosphatase 1)
- MXRA8 (matrix remodeling associated 8)
- IGSF3 (immunoglobulin superfamily member 3)
- RASSF9 (Ras association domain family member 9)
- ZNF438 (zinc finger protein 438)
- ERCC1 (ERCC excision repair 1, endonuclease non-catalytic subunit)
- SMCO4 (single-pass membrane protein with coiled-coil domains 4)
- MRPL46 (mitochondrial ribosomal protein L46)
- ZNF185 (zinc finger protein 185 with LIM domain)
- COQ8A (coenzyme Q8A)
- F2RL1 (F2R like trypsin receptor 1)
- BACH1 (BTB domain and CNC homolog 1)
- BBS4 (Bardet-Biedl syndrome 4)
- MTSS1 (MTSS I-BAR domain containing 1)
- COL5A1 (collagen type V alpha 1 chain)
- DRC10 (dynein regulatory complex subunit 10)
- ZNF883 (zinc finger protein 883)
- ADIRF (adipogenesis regulatory factor)
- TASOR2 (transcription activation suppressor family member 2)
- UFSP2 (UFM1 specific peptidase 2)
- BUB1B-PAK6 (BUB1B-PAK6 readthrough)
- CREB3L4 (cAMP responsive element binding protein 3 like 4)
- EYA1 (EYA transcriptional coactivator and phosphatase 1)
- GPAT3 (glycerol-3-phosphate acyltransferase 3)
- IL18 (interleukin 18)
- PLAC1 (placenta associated 1)
- STAMBP (STAM binding protein)
- KLHL10 (kelch like family member 10)
- PPP3CA (protein phosphatase 3 catalytic subunit alpha)
- TEKTIP1 (tektin bundle interacting protein 1)
- QARS1 (glutaminyl-tRNA synthetase 1)
- ALPK1 (alpha kinase 1)
- FOXL2NB (FOXL2 neighbor)
- TRIM37 (tripartite motif containing 37)
- NCAM2 (neural cell adhesion molecule 2)
- LNPK (lunapark, ER junction formation factor)
- LOC730098 (uncharacterized LOC730098)
- KIAA1143 (KIAA1143)
- TP53BP1 (tumor protein p53 binding protein 1)
- ATP6V1C2 (ATPase H+ transporting V1 subunit C2)
- MAFG (MAF bZIP transcription factor G)
- XRCC6 (X-ray repair cross complementing 6)
- MRPL42 (mitochondrial ribosomal protein L42)
- HNRNPH2 (heterogeneous nuclear ribonucleoprotein H2)
- NRTN (neurturin)
- TMEM196 (transmembrane protein 196)
- TBCK (TBC1 domain containing kinase)
- METRN (meteorin, glial cell differentiation regulator)
- FLT1 (fms related receptor tyrosine kinase 1)
- MEA1 (male-enhanced antigen 1)
- PAGR1 (PAXIP1 associated glutamate rich protein 1)
- COX11 (cytochrome c oxidase copper chaperone COX11)
- AKT2 (AKT serine/threonine kinase 2)
- MRPS22 (mitochondrial ribosomal protein S22)
- SMARCA2 (SWI/SNF related BAF chromatin remodeling complex subunit ATPase 2)
- CCDC124 (coiled-coil domain containing 124)
- ALOX12B (arachidonate 12-lipoxygenase, 12R type)

Gene list: MST1R
macrophage stimulating 1 receptor. This gene encodes a cell surface receptor for macrophage-stimulating protein (MSP) with tyrosine kinase activity. The mature form of this protein is a heterodimer of disulfide-linked alpha and beta subunits, generated by proteolytic cleavage of a single-chain precursor. The beta subunit undergoes tyrosine phosphorylation upon stimulation by MSP. This protein is expressed on the ciliated epithelia of the mucociliary transport apparatus of the lung, and together with MSP, thought to be involved in host defense. Alternatively spliced transcript variants encoding different isoforms with different structural and biochemical properties have been described (PMID:8816464). [provided by RefSeq, Oct 2011] (NCBI Entrez Gene Database, 4486)
